Set: SARS-CoV_60Hour_23935999_GSE47962
Species: Homo sapiens
Database: Harmonizome dataset GEO Signatures of Differentially Expressed Genes for Viral Infections
Study: GSE47962
Link: http://www.ncbi.nlm.nih.gov/geo/query/acc.cgi?acc=GSE47962
Set type: virus perturbation
Association: gene-virus associations by differential expression of gene following viral infection
Measurement: gene expression by microarray

Increased expression (300):
ULK3, CHKB, CFAP410, ZFP36L1, ABCA11P, MECP2, CBX7, LRP5, E2F4, RAD9A, NSUN5, CCDC80, SRSF6, AGBL5, GUK1, LOC286272, FOXL1, PYCR2, MYO5B, RNASEK, CSNK1D, SF3A1, KAT2A, BTN3A3, STAT6,
CSK, NOP14-AS1, IFITM10, KDELR1, MYO15A, HIP1R, ARSD, SLC37A1, MLLT6, TRIM44, ARHGEF26, BAIAP2L2, SAFB2, CPT1A, PTPN18, HES1, DUOX1, STRADA, MLPH, COL9A2, PDE6B, CHERP, LAT, USP11, LOC100653247,
IDS, ACO2, PSCA, CCDC69, TPRG1L, NXF3, FOSB, DDX11, SHISA5, NLRX1, BCS1L, VPS28, TMC4, TSEN54, KMT5C, ETV3, IQSEC1, KIAA0319L, DALRD3, LINC00342, PGLS, KLF2, DKK1, BTN3A2, NDUFS8,
PARP3, TMEM143, ARPC4-TTLL3, CAPN10, CFLAR, NUAK2, DDX17, FUCA2, LOC399491, UBE2G2, CTNS, NOC4L, RNF207, MAP2K5, LRP10, ANKRD54, ZDHHC5, APOBEC3G, ATP6V0D1, ATF6B, IRF2BP1, NFKBID, PFN1, COL16A1, GOLGA2P5,
INPP5E, RAI1, RMC1, FXYD1, RNF123, PHKA2, CAPN1, BIN1, NCOR1, ZNFX1, NONO, LOC100506123, TRIM3, DTX2, ISYNA1, L3MBTL2, ARID3B, PLXNB2, DMPK, FAM131A, C6orf136, BDH1, PI4KB, THRAP3, TRAPPC9,
EPS15L1, RNF114, HGS, STK11IP, GALNT12, SPSB1, MBOAT7, STX2, FBXO9, MAPK10, GDI1, DOK3, YTHDF1, MADD, ZMYND15, SEC16A, LSP1, QSOX2, KIF13B, ADAMTSL4, PVRIG, SLC75A1, ELOA, CD55, VMP1,
EFCAB12, NSD3, GNA11, ITGAL, PUSL1, RASD2, SLC34A2, REPIN1, VIPR1, TP53AIP1, ZBTB46, ARHGAP32, AQP1, RFNG, TICAM1, HS3ST1, MARCKSL1, SLC25A22, ZFYVE27, VSIR, MAFK, RPTOR, BHLHE40, ADGRE5, EIF2AK1,
FBXO27, INTS3, TRMT44, NT5C2, ZFHX3, SRPRA, KLHL17, C1orf198, ALS2CL, DTX4, CRACDL, C6orf62, TTC31, DNAH11, EXOC3, FHIP1B, DHX35, AKIRIN1, CDCP1, CHFR, C6orf89, ARID1A, PDXDC2P-NPIPB14P, SNAP29, USP2,
MARCHF6, CHAF1A, MAP3K3, CBLB, SFSWAP, RAB11FIP4, LINC01588, SNTB1, PHAF1, ORM1, BAIAP2L1, MST1, SIRT7, ZNF384, GK5, CDK5RAP2, N4BP1, SH2B1, ATP2A2, ATG4B, USP54, CLBA1, SLC52A1, HLA-E, ZBTB40,
GSTT2, CCNK, LY6G5B, PATL1, MXD3, NR2F2, CUEDC1, YY1AP1, AMBRA1, HSD11B1L, GGA3, PRICKLE4, LYNX1, TERF2, PAN2, COX6B2, SRRT, ZBTB7A, PARP6, CXorf38, CIT, SRPK3, HUWE1, TRNAU1AP, ST3GAL3,
TST, FAM215B, NUDT8, PPP1R15A, LRRC14, SETD2, OFD1, ABCC6, UBAP1, C2orf81, LOC100131564, STIM1, ARHGAP4, SOX13, MKNK1, CD6, HCP5, GAS7, LRRC18, CTDNEP1, CHD6, EP300, TRIM41, KRT10, SNX27,
PKD1, SFXN2, ZNF346, SLC2A1, PRSS22, DLGAP4, CCDC170, ZNF791, MBOAT1, RHPN2, SAPCD1, UBE2I, MYO18A, DOLK, TNNC1, NPDC1, ALDH3B1, IFT140, SCAMP2, EPB41L1, SON, MED12, YIPF3, TEAD3, BCL2L1

Decreased expression (300):
UQCR10, DCTN6, SERF1A, LRRC40, DERL1, TAS2R9, ARL14EP, TMEM126A, ATP5MC3, POGLUT1, ATXN3, MED10, ZBTB33, C1orf53, DNAJB14, UBE2Q2, MORC4, EIF1AX, LYPLAL1, FBXO45, MRPL35, TIMM23, TPRKB, UCHL3, SLC30A9,
RARS2, RABGGTB, PPP1R3C, SRPK1, GTF2F2, ZNF461, ESAM, C9orf40, TMEM126B, MTCH2, PCMT1, CANX, UBE2W, TWSG1, PSMD14, PJA1, PITHD1, ITGAE, BCLAF3, MED28, LYSET, POLR1F, TOMM40L, PDCL, REXO2,
C17orf75, RPL14, DLEU1, ATP7A, RAN, MTRES1, ALG5, ZNF350, TMEM33, REEP5, RPF2, NIPSNAP3A, RO60, YIPF5, TIGD1, GABPB1-AS1, SERTAD4-AS1, DIPK1A, SUB1, YIPF6, RWDD1, CXADRP3, PFDN4, SMARCA1, SERBP1,
SLC35D1, CCNQ, TMEM69, BOD1, ARPP19, NME1, NGLY1, RPS20, LAPTM4B, ERO1A, TMEM64, ZFP1, USP16, RLIM, TATDN3, THAP2, HTATIP2, RPE, MZT1, DPH5, TRNT1, MRPS23, UPF3B, MAGT1, BTBD10,
DSC3, TRAPPC4, ELOVL4, SRSF10, PTPN11, KLHL12, CKAP2, COQ10B, PSMC1, COX14, TMEM184C, HS2ST1, MASTL, PLEKHB2, DCUN1D1, TMEM167A, CCDC127, UMPS, ZNF416, CXADRP2, FAM149B1, LAMTOR3, TMTC3, NDUFB6, ZNF322,
NDUFA6, AP3M1, DECR1, LOC389831, CUL4A, PTRHD1, FARSB, WDR48, WASHC3, RNMT, SEC61G, RPL5, CILP, TATDN1, MFAP3, ZNF25, HNRNPR, AUH, CDADC1, CXADR, CHURC1, PRTFDC1, FZD3, CHMP1B, ZNF678,
IPO5, MOB4, RAD17, FBXO33, BUD31, GPAM, SKA2, AIMP2, PSMD1, ATG12, ZNF818P, SEC22C, LLPH, UFSP2, TXNL4A, GLRX2, GTPBP4, ZCCHC17, RBBP9, RNF20, HSPA4, MARS2, FAABTP, HAUS2, KATNA1,
CBX3, LRP6, ANTXR2, RABEPK, APTX, RPS23, RAB1A, PDS5A, CGGBP1, POMP, ARMC10, RAP1A, H3-3A, BTG3, PTS, TPMT, ABO, ATPSCKMT, HUS1, RBM41, ZNF610, LUC7L3, BOLA3, LOC100132167, CCT5,
RPN2, QRSL1, CHMP3, MEF2C, MAFB, C3orf38, LEF1, KRABD5, COPS8, EMC2, SERINC5, RAP1GDS1, RRM1, NUP35, NUCKS1, VWA5A, MRPL1, DNAJC18, TASOR, NTRK2, MAPRE1, KIAA1191, ESD, LTV1, THOC3,
PPP1CB, TDRD3, PANK3, BRK1, TIMM8B, SLC16A9, MEX3B, ZNF146, ORC5, AK4, RCOR3, CARMIL1, URB2, DNM1L, BEX3, PLIN2, ABRACL, MAP3K7, NID1, MKKS, UBXN2A, TMEM60, COQ5, ACTR10, PGM3,
NAPG, ZNG1B, MFAP1, METTL6, ELMOD2, NAA30, DHRS7, STAM, MYCBP2, RPS4X, TSNAX, PARD6G, MAPK8, PICALM, SLC25A12, EXOSC3, AFG3L2, GID8, TAOK1, BCAP29, ZDBF2, TMEM182, C22orf39, SEPTIN2, ASNSD1,
RNGTT, IDH3B, OBI1, DENND6A, TMEM128, TRMT11, SVIP, PAIP1, PPIA, ZRANB2, RIF1, RPL26, NOAZFP, TFPI, MAGEH1, RNF149, ADH5, CTPS2, PPCS, CMC2, CINP, USP45, DERA, MGST3, KAT14
